Organism: Homo sapiens
Source: Enrichr library LINCS L1000 Chem Pert
Set type: genes differentially expressed after treatment with a drug or compound
Resource: https://clue.io/

Up-regulated or higher (35):
- FOSB (FosB proto-oncogene, AP-1 transcription factor subunit)
- IER5 (immediate early response 5)
- FAS (Fas cell surface death receptor)
- RPS27L (ribosomal protein S27 like)
- MAFF (MAF bZIP transcription factor F)
- LGALS4 (galectin 4)
- FHL2 (four and a half LIM domains 2)
- XIST (X inactive specific transcript)
- STAT1 (signal transducer and activator of transcription 1)
- NR4A1 (nuclear receptor subfamily 4 group A member 1)
- TRIM22 (tripartite motif containing 22)
- LIMK2 (LIM domain kinase 2)
- EGR1 (early growth response 1)
- SESN1 (sestrin 1)
- TNFRSF10B (TNF receptor superfamily member 10b)
- DEPP1 (DEPP autophagy regulator 1)
- GADD45A (growth arrest and DNA damage inducible alpha)
- ZMAT3 (zinc finger matrin-type 3)
- TMEM176A (transmembrane protein 176A)
- CCN1 (cellular communication network factor 1)
- DRAM1 (DNA damage regulated autophagy modulator 1)
- ATF3 (activating transcription factor 3)
- BTG2 (BTG anti-proliferation factor 2)
- H2BC5 (H2B clustered histone 5)
- MCL1 (MCL1 apoptosis regulator, BCL2 family member)
- CDKN1A (cyclin dependent kinase inhibitor 1A)
- H2BC12 (H2B clustered histone 12)
- MGLL (monoglyceride lipase)
- GDF15 (growth differentiation factor 15)
- SPINK2 (serine peptidase inhibitor Kazal type 2)
- LXN (latexin)
- TRIB3 (tribbles pseudokinase 3)
- DYRK3 (dual specificity tyrosine phosphorylation regulated kinase 3)
- CYFIP2 (cytoplasmic FMR1 interacting protein 2)
- DDB2 (damage specific DNA binding protein 2)

Down-regulated or lower (38):
SLC11A2, TACSTD2, HAS2, GNAS, LEF1, DMTF1, AFP, PEG10, EFEMP1, MAP1B, APLP2, GJA1, COL1A2, SCGB2A1, SCGB1D2, ACAT2, TMSB15A, PABPN1, CNTNAP2, LPAR1, ENO2, COL3A1, CAV1, ZNF395, CDKN3,
CPM, DDX3Y, SEMA3C, PTTG1, ANXA1, KIF20A, LAMC1, RHOBTB3, TUSC3, FSTL1, NMU, POSTN, SCGB2A2

Gene list: LJP008 A375 24H-LY2603618-3.33
